Galnt14-Depleted Galnt14 Lm2 Par GSE72111 1
Homo sapiens, Enrichr library RNAseq Automatic GEO Signatures Human

Study: GSE72111
Set type: genes differentially expressed between conditions of a GEO RNA-seq study

Up-regulated or higher (250):
ABCC10 AC002398.9 AC241585.1 ACTB ACTN1 ACTN4 AGRN ALS2CL AMOTL2 AP000304.12 APLN ARHGAP45 ARHGDIA ARID1A ARL17A ATP8B1 ATXN2L BBS1 BBS5 BCAR1 BLOC1S5-TXNDC5 BRD4 BYSL BZW1P2 C1QBP
CALM3 CAMTA2 CAVIN1 CCDC120 CCN1 CCND1 CDC42EP2 CDK6 CENPT CFAP298 CHTF18 CIC CIDEB CKS1BP3 CLUH COL12A1 CPSF1 CTD-2116N17.1 CTIF CYB5R3 DAZAP1 DDX19A DDX54 DENND10P1 DGKH
DHX37 DND1P1 DUSP7 DVL1 EHD1 EHD2 ENSAP2 EPN1 EPS8L2 EXOC7 FABP5P7 FAM156A FAM157A FARP1 FASN FAT3 FBXW4 FKBP2 FLII FLNA FLNC FLOT1 FOSL1 FTL FUS
FZD2 GIGYF1 GPAA1 GPHRA GTF2IP20 H2AX H3P6 HAUS5 HCFC1 HCFC1R1 HIPK2 HMGA1 HNRNPA1L3 HNRNPH1 HSPG2 HYDIN2 IMPDH1 INO80D INTS3 IPO4 ITGA3 ITPR3 JARID2 JUND KIF18B
KMT2D LENG8 LPP LRCH4 LRRC14 LRRK1 MBOAT7 MCAM MCM5 MGRN1 MIB2 MICOS13 MLLT1 MMP3 MPND MSH5-SAPCD1 MT-ND3 MTSS2 MYADM MYH9 NACC1 NAGLU NBPF10 NBPF20 NBPF9
NCOR2 NECTIN2 NEDD4L NEURL4 NME4 NOC4L NPHP3-ACAD11 NPIPA3 NPIPB3 NUDCD3 OVOS2P P2RY11 PA2G4 PABPC1 PABPC1L PABPN1 PARP10 PEDS1 PEDS1-UBE2V1 PIEZO1 PIP5K1A PKD1 PKD1P1 PLCB3 PLEC
PLXNA3 PLXNB3 POLR2J2 POM121 PPAN PPDPF PPME1 PPP1R13L PPRC1 PRRC2A PTBP1 PTGES3L-AARSD1 PTK7 PTMA PWP2 PXN QTRT1 R3HDM4 RAB15 RAB3IL1 RAB43 RANGAP1 RAVER1 RBM14-RBM4 RCC2
REPS1 RIPOR1 RP11-1012A1.7 RP11-1415C14.3 RP11-15K19.2 RP11-163E9.2 RP11-468E2.2 RP11-534L20.4 RP11-552F3.12 RP11-566K11.2 RP11-62J1.3 RP11-641D5.1 RP11-73M18.2 RPL24 RPLP2 RPS6KA4 RPSA RTEL1-TNFRSF6B SAMD10 SAMD4B SCAF1 SCAF4 SDC3 SERINC2 SETD1B
SF1 SF3A2 SGTA SH2D3A SH2D5 SH3BGRL3 SIPA1 SKI SLC7A1 SLC7A5 SMG1P3 SOD2 SPAG7 SPDYE5 SPECC1L-ADORA2A SRCAP SRRM2 SSBP4 STPG1 SYNJ2BP-COX16 TBC1D3L TCF3 TCIRG1 TCOF1 TFAP4
TGFB1 THAP4 THBS1 TMED7-TICAM2 TMEM175 TMEM265 TRAM2 TROAP TSC22D4 UBR5 UNC13D URB1 URM1 VARS1 VAV2 WASH7P WDR62 ZBTB2 ZBTB4 ZDHHC8 ZNF319 ZNF618 ZNF787 ZRSR2P1 ZYX

Down-regulated or lower (250):
SLC66A3, SEMA3A, LIPA, SERF1A, AFF3, DECR1, FCHO2, ETV1, NDUFA1, ATP1A1, COPS4, CELSR1, DPY30, COPB1, RPL3P4, TM2D1, CD46, SERINC1, SRP9, ZACN, SLCO4A1, DENND10, VRK2, SNX14, RPL36A,
RPS16, RP11-544O24.2, RAP1GDS1, MORC4, ERRFI1, MTRNR2L8, RAB9A, GYG1, EIF4A3, ARMCX2, EEF1A1, RPL30, EMP1, FUT8, NDUFA12, TCEAL9, AP000275.65, RBM3, COXFA4, RPL23A, PTPN3, NACA, RPS29, ZNF32, CXCL8,
ITGA2, CLGN, MXRA7, KCTD7, UBE2K, COPB2, ZBED6, NQO1, FBXO32, BBS10, NDRG1, DUSP4, SPANXB1, SLK, NBPF19, PPP3R1, SH3BGRL, GPHRB, PRRC1, PHLDA1, BNIP3, CPOX, RP11-613M10.8, NIPSNAP1, CAND1,
ZNF23, LSM12P1, MSI2, TICAM2, RPS14, IFIT2, CLIP1, EPCAM, HFE, PLD1, ARL2-SNX15, RPS24, TP53INP1, SMG1P2, PDCD6IP, CDADC1, LRP8, EIF3E, UQCRQ, RPL26, PARP8, RP11-298I3.5, RIGI, S100A6, GHITM,
GFAP, ANXA3, RESF1, TMBIM4, ISY1-RAB43, VCP, RPL7A, GRB10, RP11-371A22.1, AC254944.1, DHX40, UBC, RPS27A, FABP5, SMIM14, GOLGB1, GALNT14, NCOA4, MTRNR2L6, SEPHS2, RPL37A, MED23, NUS1P1, B3GNT9, HERC2P9,
MDP1, TMSB4X, DNAJB9, UPK3BL1, IFIT3, RP11-111K18.1, SLC7A5P2, CTD-3074O7.11, NRP1, ATP5F1C, XAGE1A, DESI2, CPNE8, COLGALT2, LAMC2, PPM1B, RPL37, HINT1, NBEAL1, TGFBR1, RP11-23J9.7, AKAP12, YBX1P1, S100A4, S100A2,
LPAR4, DLGAP5, RPS27, CTAGE8, RPS4X, TRIM16L, FAM156B, TSC22D1, NUDT12, MICU2, RP11-529K1.3, TNFRSF6B, COMMD3, RAD54B, CPNE3, RP11-176H8.1, RP11-561B11.2, IQCJ-SCHIP1, PDCL3, ULK4P2, DSC2, RBMXL1, ROBO1, TNKS2, HSD17B6,
CAT, PSME1, LDHA, HHEX, CTD-2192J16.20, HMGB3, SLC37A2, GLUD1, SAT1, EMB, COXFA4L3, COX7A2, OCLM, NBPF12, ZNF267, UBE2W, EIF1, CEP104, PTPRK, SCP2, SERPINB1, RP11-603J24.9, RPS3A, RHOQP1, AHNAK2,
IFI44, LYSMD3, SOX4, GNG10, PGK1, PRNP, NBR1, PPP2R3C, RPL9, XAGE1B, MOCS3, SNUPN, HSP90B1, FNTA, PLAU, ETFA, RPS12, DNAJB5, CH17-64J14.4, EOLA2, IL6, SNRPGP2, TIMP3, JSRP1, IFIH1,
IFIT5, CYP1B1, SEMA3C, MYOF, SMG1P1, RPL41, NR1D2, BCAR3, POLR2K, PTGES, TNS4, RPL19, ITGB1, BMP4, RP11-762I7.5, POLR2G, MOB4, KDM3A, RP11-2C24.9, ARLN, RPL39, BMPR1A, SFXN5, CGGBP1, AC026248.1
